CMAHP KO mouse GSE59964 sample 2450
Mus musculus, Enrichr library Gene Perturbations from GEO

Study: GSE59964
Set type: genes differentially expressed after knockdown, knockout, mutation or overexpression of the named gene
Resource: http://www.ncbi.nlm.nih.gov/geo/

Up-regulated or higher (337):
Kdelr2 Entpd4 Tubb4b H2-Q8 Rorc Rhbdl1 Ppa1 Poglut2 Atg2b Susd6 Stip1 Dnajb1 Nfil3 Ccdc107 Dipk1b Prelid3b Serinc3 Slc6a9 C1s1 Gvin1 Slamf9 Rer1 Sgf29 Phlda1 Eef2
Cadps2 Myom1 Asl Ptpa Cct3 Camk2b Mrpl36 Epop Gldc ADSS Xpnpep3 Krr1 Ldlrap1 Zbtb22 Pdk1 Chordc1 Ndnf Thrsp Mdh2 Pnkd Prmt3 Smad3 Gpc1 Tmbim1 Mga
Phospho2 Rpl5 G0s2 Mrps21 Fam131b Rab18 Stx12 Cul4a Mcl1 Scara5 Tcf20 Kng2 Timm10 Serp1 Tkfc Fkbp14 Pcgf6 Tmc7 Ero1b Itpk1 Top1 Tssk2 Hsph1 Arl5a Trap1
Rhod H3c14 Sack1g Hivep1 Adora1 Atxn1 Nop9 Ncoa5 Nedd4l Dedd2 Sbk1 Kyat3 Glrx Aamp Psenen Mid1ip1 Id3 Pdia4 Heatr3 Arhgef18 Aven Snx18 Ddc Cnn3 Gstp1
Psmd2 Zfp219 Ptpn11 Ptpn21 Insig2 Rcan1 Gpat4 Tef Mreg Khk Lypla1 Usp2 Ahcy Ccn2 Ric8b Zfyve1 Elovl6 Fam228b Deptor Mlxipl Ahsa1 B230219D22Rik Pi4k2b Arrdc2 Hspa8
Creld2 Csad Spc24 Crls1 Nap1l1 Rps10 Sec23a Aacs Palld Gde1 Sgpp1 Fam107a Odc1 Fmo5 Ptpmt1 Zfc3h1 Ift38 Tpt1 Zfp367 Bag3 L3mbtl3 Sdsl Psen2 Tfrc Man1a2
Slc35b1 Orai1 Ddx3y Gata6 Cxcl1 Tnfrsf12a Rora Abcc3 Hspa2 Naif1 Cobl Mavs Hspa1a Cmpk1 P4ha1 Pygl Tubb2b Cpsf6 Rpl13a Gstm1 Nmrk1 Stbd1 Asns Lad1 AI837181
Fmc1 Dhrs4 Rps21 Fh1 Irgq Lman1 Pycr3 Skap2 Ly6a St3gal5 Capns1 Aldoa Impdh2 Pnpo Atl2 Rab7 Chpt1 Zfp810 Celf1 Tmem19 Cbr1 Cdc27 Gtf3c1 Romo1 H3c6
Cdkal1 Hsp90ab1 Man2a1 Rilpl1 Alkbh5 Ywhag Gsta4 Tmem263 Itpr1 Pnpla6 Or11l3 Mea1 Zfp710 Pdhb Ap1g1 Htra3 Cish Atf6b Clock Habp4 Pdgfa Yme1l1 Scarf1 Trpv2 Uba3
Nnmt Lrfn3 Rassf5 Cxcl12 Erf Mif4gd S100a13 Fez2 Nprl2 Ppp1r3c Ipo13 Irs1 Bhlhe40 Gcnt2 Abi1 Ifi27 Adamtsl2 Sfxn1 Fzd7 Rtp3 Slc25a39 Dync1li2 Cep85 Nop10 Slc45a3
Irf7 Eda2r Unc13b Tnnc1 Hnrnpf Cyp7b1 Fkbp5 Snta1 Klhdc3 Tkt Ltv1 Zfp607a Selenbp2 Acin1 Irak2 Zfp609 Ola1 Ppid Gm4956 Grina Vcam1 Rapgef4 Rab4a Slc35g1 Ivns1abp
Ahcyl2 Ces1b Rab5a Pdxdc1 Sppl2c Tecpr2 Dclk3 Mapk9 Trim2 Mrpl16 Bmx H2-Q1 Tfe3 Sdhc Lmnb2 Fndc3b Hspb1 Irgm2 Dipk2a Nrbp2 Etfbkmt Prdx5 Slc38a4 Fstl1 Lsm10
Psme1 Sdhaf1 Rpl18 Mblac2 Hspa5 Fgf1 Tcp1 Rida Per2 Bdh2 Mtmr10 Rab13 Eif4b H3c4 Cul4b Arhgap29 Trim8 Ak4 Ran Scp2 Ap3d1 Ppp1r1b Wasf1 Shfl Tmie
Strap Plin5 Fbxo30 Cdkn1a Slc6a6 Pygo2 Ccar1 Alas2 Nucks1 Coa6 Igtp Itpr2

Down-regulated or lower (263):
Smim7, Flot1, Btrc, F8, Scamp1, Ppp4r3b, Gch1, Acy3, Txnrd3, Rsad2, Uba7, Adra2a, Oxld1, Dazap2, Ehd3, Casp6, Folr2, Pdzph1, Irs2, Nxpe2, Cdkn2c, Lgals9, H3f3b, Ech1, Decr1,
1810055G02Rik, Snrpn, Dync2i2, Msmo1, Hars1, Isg15, Nr1d1, Pigp, Lpin1, Dnajb12, Mmab, Tbc1d5, Tceal8, Rpl22, Lyz1, Med16, Erg28, Nme4, Acsf3, Fermt2, Or2a52, Tmem94, Tle1, Gpr146, Ebp,
Prkcz, Acsl5, Atg10, Eral1, Tcaim, Dpy30, Hexb, Ank, Abca2, Lgals3, Rfc5, Slc22a7, Hdac11, Smagp, Fntb, Ndrg1, Mtor, Nfkbib, Nme7, Egr1, Cxcl9, Hba-a1, Ccnd1, Bcl6, Niban2,
Hadhb, Trp53bp1, Slc5a6, Lipa, Nt5e, Pbk, Dbndd2, Brd9, Marcks, Nrp1, Lyz2, Fn3k, Sgk1, Gipc1, Sorbs1, Brox, Nipa1, Dstn, Pold4, Casp7, Chac1, Zer1, Cirbp, Hsd3b7, Fchsd2,
Ubxn1, Cox20, Akap12, Dhcr7, Erdr1x, Slc29a1, Ang, Rdh11, Junb, Hmgcs1, Nudt16, Gatd3a, Ermard, Tmem86b, Slc8b1, Acyp2, Rdh5, Accs, Hemk2, Blmh, Bdh1, BC052040, Rcl1, Gnb2, Hsd17b7,
Mlycd, Gpd2, Errfi1, Scly, Col4a1, Pim3, Nudt2, Samd9l, Tubgcp2, Angptl4, Pex14, Elovl5, Wdr13, Lpin2, Maged2, Npr2, Il4i1, Faap100, Dis3l2, Arap1, Cdh5, Galt, Robo1, Mpst, Spmap2,
Tm6sf2, Prrt1, Kyat1, Dmac2l, Nsdhl, Ctc1, Rbms1, Rab14, Dynlt3, Plvap, Zfp36, Slc22a23, St6gal1, Spon2, Ckb, Tmsb4x, Zcchc9, Ulk1, Mrpl52, Cmtm8, Ciart, Rnase4, Enpp5, Mecr, Gm5820,
Ypel3, Sun2, Ocrl, Fgfrl1, Klf9, Trappc2l, Dbp, Paox, Faim, Cmtm3, Eci2, Mvd, Pth1r, Zbtb7b, Appl2, Tmem86a, Gja4, Cenpa, Cyp51, Chn2, Hps1, Hbb-bt, Rbmx, Slc38a2, Gpn3,
Nsmce1, Pop4, Mmd, Pnpla2, Relt, Hnrnpl, Tlcd2, Nrros, Klf10, Abcb8, Plxna2, Efna5, Anks1, Sdc4, Setd4, Nit2, Epb41l3, Nup210, Hmgn2, Depp1, Hlcs, Lpl, Pla2g12a, Bach1, Sort1,
Thnsl2, Ppargc1a, Cd47, Usp18, Fzd8, Mthfs, Scap, Fbxo21, Camk1, Metap1d, Ndufaf1, Nat9, Ptprb, Cd82, Bcl2l12, Stxbp5l, Cux2, Exoc2, Gadd45g, Bclaf1, Ccdc90b, Slx4ip, Acss2, Snca, Smim19,
Sds, Cela1, Cdhr2, Ppm1k, Sap130, Ethe1, Tnfaip8, Hectd3, Mrnip, Gabarapl1, Hat1, Drc2, Vamp7
